Organism: Homo sapiens
Source: Harmonizome dataset LINCS L1000 CMAP Signatures of Differentially Expressed Genes for Small Molecules
Set type: small molecule perturbation
Association: gene-small molecule associations by differential expression of gene following small molecule perturbation
Measurement: gene expression by L1000 assay

Increased expression (53):
GPC3, THBS2, PTGIS, GAA, STC1, GPNMB, FABP4, GPX1, ADD3, COL11A1, HLA-DPB1, 1060P11.3, SERPINI1, CLEC2B, FHL1, LGALS3BP, CPB1, DIPK1A, FAM162A, CES1, CERS6, EFEMP1, CETN2, BST2, ACOT7,
SULF1, CCL5, NREP, KDELR3, SLC6A8, ISG15, MFAP2, ATF3, ASPN, TIMP3, RGS1, IFITM1, MEIS2, FOLR1, ADIPOQ, RRAGD, EGR1, OLR1, TMEM14A, SMYD3, ECM1, MDFIC, SCPEP1, AMFR, FBLN1,
IL7R, ADH1B, RGS5

Decreased expression (26):
AKR1B10, CDC25A, CXCL1, FBL, GRWD1, HSPA8, ID2, IGFBP4, IRS2, MKNK2, MLPH, MSH6, MYO10, NOP56, NRIP1, PCNA, POLE2, SGK1, SLC38A2, SLCO1B3, SUV39H1, TBL1X, TLE1, TSPAN4, TXLNA,
USP22

Set: BRD-K13662825_dinaciclib_A549_24_h_10_um
